Set: BRD-K53987533_-666_MCF7_6.0_h_10.0_um
Species: Homo sapiens
Database: Harmonizome dataset LINCS L1000 CMAP Signatures of Differentially Expressed Genes for Small Molecules
Set type: small molecule perturbation
Association: gene-small molecule associations by differential expression of gene following small molecule perturbation
Measurement: gene expression by L1000 assay

Increased expression (15):
- ZNF331 (zinc finger protein 331)
- CYP1B1 (cytochrome P450 family 1 subfamily B member 1)
- HERPUD1 (homocysteine inducible ER protein with ubiquitin like domain 1)
- HNRNPD (heterogeneous nuclear ribonucleoprotein D)
- HMOX1 (heme oxygenase 1)
- ANXA1 (annexin A1)
- UCHL1 (ubiquitin C-terminal hydrolase L1)
- MMP7 (matrix metallopeptidase 7)
- GBP2 (guanylate binding protein 2)
- PON2 (paraoxonase 2)
- RPL38 (ribosomal protein L38)
- FXYD2 (FXYD domain containing ion transport regulator 2)
- CD59 (CD59 molecule (CD59 blood group))
- RIN2 (Ras and Rab interactor 2)
- SRGN (serglycin)

Decreased expression (9):
FGG SERPINB2 RPS4Y1 TFF3 GPR183 CORO1A ECM1 CNPY3 ITGA4
